ACVR2A
Homo sapiens, Harmonizome dataset CM4AI KOLF21J CRISPRi Gene Perturbation Atlas

activin A receptor, type IIA. This gene encodes a receptor that mediates the functions of activins, which are members of the transforming growth factor-beta (TGF-beta) superfamily involved in diverse biological processes. The encoded protein is a transmembrane serine-threonine kinase receptor which mediates signaling by forming heterodimeric complexes with various combinations of type I and type II receptors and ligands in a cell-specific manner. The encoded type II receptor is primarily involved in ligand-binding and includes an extracellular ligand-binding domain, a transmembrane domain and a cytoplasmic serine-threonine kinase domain. This gene may be associated with susceptibility to preeclampsia, a pregnancy-related disease which can result in maternal and fetal morbidity and mortality. Alternative splicing results in multiple transcript variants of this gene. [provided by RefSeq, Jun 2013] (NCBI Entrez Gene Database, 92)

Set type: gene perturbation
Association: gene-gene perturbation associations by differential expression of gene A following perturbation of gene B
Measurement: gene expression by RNA-seq

Increased expression (227):
FAM3D, MGAM2, UGT1A8, RAX, GPR151, NCF4, SIRPB2, PTH2, PAX2, PAX6, PAX7, FGL1, PPBP, SPINK6, TBX20, NRN1, SIX2, TMPRSS11D, SLC6A3, COLEC10, MS4A4A, ENTHD1, ASPDH, SPINK4, GPR22,
LIM2, SPDYE11, CLEC6A, MUC22, TREML1, SULT6B1, HLA-DPA1, ASGR2, GRP, SLC22A7, SPAG8, PSCA, OXCT2, SLC28A2, GFI1, C11orf87, OTUD6A, NRROS, PTGER1, MS4A14, EDDM3A, TMEM72, ARRDC5, UBA7, SLC10A6,
CIMIP2B, SLC7A13, ZAR1, AVPR1B, CLDN16, HBG2, RCVRN, ADRB3, ASB5, SPATA22, GATA6, IRAG2, CFAP65, DIPK2B, PPIAL4H, WASL-DT, AGA-DT, NOTCH2NLB, H4C14, SHISAL2A, ACP4, UBE2L5, MEIOSIN, TAFA3, PRDM6,
SDR16C5, FCER2, FCGR2B, SCN10A, C3orf80, TRIM63, TMIE, COX7C, RAB44, DNAI2, HHEX, TMEM235, ZIC4, HAPLN2, ZAR1L, UTS2, BARX2, CELA2A, PRR4, NPFF, INSRR, C1QL2, MIA, SLC45A2, TMEM59L,
LEP, TCF21, AQP9, HHATL, IL21R, WFDC6, HPX, SULT2A1, IL36R, LMOD2, CCDC185, OR52K1, DNAH12, OXGR1, CIDEA, KCNC2, CLPS, SMIM22, STAB1, GP1BB, GAL3ST2, LRRC43, SERPINB5, ZSCAN4, TEKT1,
PATE4, COL6A5, MEIS1, IL27, HLA-DMB, ADAM18, LMX1A, CXorf58, ZNF835, GOLGA8J, OR52N2, PHACTR3, SERPINB3, RASA4, TTC16, UTS2B, SLCO2B1, ITGB7, ITGB2, GSTA1, NT5C1A, CTSS, RGS8, MSMP, UFSP1,
PRSS21, ANGPTL5, TAS2R46, CD22, MMEL1, XCR1, TGM6, EIF3CL, FOXP3, PDZD9, CEACAM21, RAB7B, GRM6, WFDC12, CD38, PITX3, MNX1, DBH, MSLN, GPD1, NAT16, USP17L2, FGF16, ADGRF4, MAGEA9B,
SLFN12L, NUTM2B, OR13A1, PRSS54, EPM2A, NOTCH4, SNRNP70, ADGRF3, ARRDC1, KCNV2, EPHA8, SSBP4, STMND1, DPP6, GJA4, SRGAP3, POU2AF1, NGB, PTGER4, VPS72, GRM3, FDXR, GLCCI1, SMTN, GCLM,
TMEM60, TAF10, CYP39A1, PLA2G6, PLAUR, CDKN1C, COTL1, UBE2M, MSI1, RSBN1, STK26, RRM1, SOX3, CFAP298, COL5A1, HADHB, RITA1, PARD3, LGR4, TGFBR3L, CHST3, FBXO45, PRIMA1, TMEM64, KCNK10,
ZNF738, DGKK

Decreased expression (123):
COL14A1, ZNF18, NYAP1, EML1, TRDN, OGDH, CHD5, B4GALT1, CFLAR, NPW, JAG2, SLIT1, MEX3B, PVALEF, PHF19, ZNF527, SP140L, EPOR, IDH1, IFIT1B, PNLIPRP2, FAM240C, SH3GL3, GNGT2, ACADL,
SPACA9, FMO2, C1orf146, BHLHE40, C10orf67, ANXA10, EDAR, COX7A1, RAET1E, INHBC, C1QL3, MUSTN1, HCRTR2, RFPL3, OXER1, AGBL1, POTEJ, C1orf105, EDN3, DYDC1, DPRX, KRT222, GDPD3, PFN4, DUSP26,
ABCA13, NIPAL4, ENTPD2, KCNF1, NASP, WASF2, PCDHA11, SULT1C2, IKZF3, PTGR2, FRMPD1, ZNF837, SMURF1, IFI27, CXCL1, CAPN11, RBPMS2, SCAMP5, KIAA1328, IL18BP, UTP20, MAPK7, CEP57, CD82, FOXK2,
GIPR, LEKR1, ARNT, SUPT20H, BRI3BP, PLEKHA7, GPRIN1, INTS3, ARHGEF4, PUM3, BOK, HS3ST2, ZNF618, FBXW11, NCAPH, USHBP1, FLRT1, CENPX, WDCP, BAHD1, PPP1CB, SGTB, FUBP3, ZFP14, CENPI,
ELMOD1, KCNQ3, TSLIG3A, KDM3B, GTF2A1L, GNPNAT1, PDXDC1, SRPK2, ALX3, CYP2S1, LSM7, AGL, CTSH, SFT2D3, RNH1, PCSK6, HSPA4, GABPA, NTPCR, PACRGL, ATP4A, LYPD3, GEMIN6
